Gene set: CRCGN012_HEPG2_24H:D21
Species: Homo sapiens
Database: Harmonizome dataset Carcinogenome Chemical Perturbation Carcinogenicity Signatures
Description: g-butyrolactone 9.8 um perturbation at 24 h in HEPG2 (Carcinogenome)
Set type: small molecule perturbation
Association: gene-small molecule perturbation associations by differential expression of gene following small molecule perturbation
Measurement: gene expression by L1000 assay

Increased expression (34):
- P4HTM (prolyl 4-hydroxylase, transmembrane)
- MOK (MOK protein kinase)
- NUDT9 (nudix hydrolase 9)
- INPP4B (inositol polyphosphate-4-phosphatase type II B)
- CSK (C-terminal Src kinase)
- CHMP6 (charged multivesicular body protein 6)
- PHKG2 (phosphorylase kinase catalytic subunit gamma 2)
- PRR15L (proline rich 15 like)
- ATP11B (ATPase phospholipid transporting 11B (putative))
- RPP38 (ribonuclease P/MRP subunit p38)
- MINDY1 (MINDY lysine 48 deubiquitinase 1)
- NOTCH1 (notch receptor 1)
- SNAP25 (synaptosome associated protein 25)
- CBR3 (carbonyl reductase 3)
- CDPF1 (cysteine rich DPF motif domain containing 1)
- EPN2 (epsin 2)
- PPARG (peroxisome proliferator activated receptor gamma)
- TAC4 (tachykinin precursor 4)
- E2F2 (E2F transcription factor 2)
- PNKP (polynucleotide kinase 3'-phosphatase)
- MICALL1 (MICAL like 1)
- NR1H2 (nuclear receptor subfamily 1 group H member 2)
- PRKCH (protein kinase C eta)
- ABCC5 (ATP binding cassette subfamily C member 5)
- NFATC4 (nuclear factor of activated T cells 4)
- PIP4K2B (phosphatidylinositol-5-phosphate 4-kinase type 2 beta)
- POLE2 (DNA polymerase epsilon 2, accessory subunit)
- PCDHB11 (protocadherin beta 11)
- POLR2F (RNA polymerase II, I and III subunit F)
- FZD7 (frizzled class receptor 7)
- MTERF3 (mitochondrial transcription termination factor 3)
- STIMATE (STIM activating enhancer)
- MLLT11 (MLLT11 transcription factor 7 cofactor)
- TIAM1 (TIAM Rac1 associated GEF 1)

Decreased expression (34):
ZNF586, PCNA, PPP2R3C, PLK1, TUBB6, SLC25A13, DSG2, STX4, SLC7A5, IARS2, DNAJA3, ITFG1, SLC35F2, MAPK13, LAP3, NGRN, RFC2, GNAS, PRPF4, NISCH, ERC2, LRPAP1, CASP3, RGS2, ZW10,
OXA1L, NCK1, TXNRD1, ERBB2, EGF, PSMD7, ITGA1, CD58, DYSF
